CPC011 PC3 24H-telmisartan-10.0
Homo sapiens, Enrichr library LINCS L1000 Chem Pert

Set type: genes differentially expressed after treatment with a drug or compound
Resource: https://clue.io/

Up-regulated or higher (35):
- ACTL7A (actin like 7A)
- ADH5 (alcohol dehydrogenase 5 (class III), chi polypeptide)
- ANO1 (anoctamin 1)
- AP1M2 (adaptor related protein complex 1 subunit mu 2)
- APOE (apolipoprotein E)
- ASB4 (ankyrin repeat and SOCS box containing 4)
- ATF1 (activating transcription factor 1)
- ATG9A (autophagy related 9A)
- ATP6V0E1 (ATPase H+ transporting V0 subunit e1)
- B9D2 (B9 domain containing 2)
- BMAL1 (basic helix-loop-helix ARNT like 1)
- CCHCR1 (coiled-coil alpha-helical rod protein 1)
- CDC14A (cell division cycle 14A)
- CEBPD (CCAAT enhancer binding protein delta)
- CREB3L1 (cAMP responsive element binding protein 3 like 1)
- DCAF11 (DDB1 and CUL4 associated factor 11)
- DNAJC6 (DnaJ heat shock protein family (Hsp40) member C6)
- HEBP1 (heme binding protein 1)
- HLF (HLF transcription factor, PAR bZIP family member)
- HLTF (helicase like transcription factor)
- HNRNPH2 (heterogeneous nuclear ribonucleoprotein H2)
- HNRNPH3 (heterogeneous nuclear ribonucleoprotein H3)
- HOMER2 (homer scaffold protein 2)
- HSPG2 (heparan sulfate proteoglycan 2)
- IER3IP1 (immediate early response 3 interacting protein 1)
- KLHL20 (kelch like family member 20)
- LILRB3 (leukocyte immunoglobulin like receptor B3)
- NFATC3 (nuclear factor of activated T cells 3)
- PKLR (pyruvate kinase L/R)
- PPP1R17 (protein phosphatase 1 regulatory subunit 17)
- PTGDR (prostaglandin D2 receptor)
- RRAGA (Ras related GTP binding A)
- SOX11 (SRY-box transcription factor 11)
- VAV3 (vav guanine nucleotide exchange factor 3)
- ZNF451 (zinc finger protein 451)

Down-regulated or lower (15):
- ABCF2 (ATP binding cassette subfamily F member 2)
- ACOX1 (acyl-CoA oxidase 1)
- ACTL8 (actin like 8)
- AKR7A3 (aldo-keto reductase family 7 member A3)
- ARHGAP25 (Rho GTPase activating protein 25)
- BAZ2A (bromodomain adjacent to zinc finger domain 2A)
- BEND5 (BEN domain containing 5)
- CACNB1 (calcium voltage-gated channel auxiliary subunit beta 1)
- CAP2 (cyclase associated actin cytoskeleton regulatory protein 2)
- CNOT7 (CCR4-NOT transcription complex subunit 7)
- CPNE6 (copine 6)
- CYP1A1 (cytochrome P450 family 1 subfamily A member 1)
- CYP2A7 (cytochrome P450 family 2 subfamily A member 7)
- MVB12B (multivesicular body subunit 12B)
- TRIM2 (tripartite motif containing 2)
